Gene set: BF-19-KU00_10uM
Species: Homo sapiens
Database: Harmonizome dataset NIBR DRUG-seq U2OS MoA Box Gene Expression Profiles
Description: Dose=10uM, Carmofur, Pyrimidine Antagonists;Thymidylate Synthase Inhibitors targeting TYMS (Novartis, 2577)
Link: https://pubchem.ncbi.nlm.nih.gov/compound/2577
Set type: drug perturbation
Association: gene-drug perturbation associations by differential expression of gene following drug perturbation
Measurement: gene expression by RNA-seq

Increased expression (82):
CDPF1, NDUFAF8, FDXR, NNMT, PHLDA3, FHL2, PARD6G, RPS27L, MIMS2, PPDPF, UBC, MT2A, S100A6, RPLP1, AEN, TRIP6, ID3, RPS28, BAX, GDF15, GPX1, MT1E, RBM14-RBM4, ISCU, PHPT1,
CYFIP2, SUGCT, CCND2, TIMP1, SERPINE1, RPS19, BEX2, TNFRSF10B, NME1, BBC3, MXD4, SEC61B, DDB2, CMBL, GPATCH4, SH3BP4, NEFL, ANXA2, PFN1, OST4, TMA7, PCLO, CCL4, COPZ1, XAGE1A,
YBX3, CSNK2B, FRG2B, S100A10, EIF6, S100A2, SRRT, PMEPA1, TP53I3, SLC25A37, RPS26, ATP5MF, PARK7, TXNDC17, C19orf33, RAD51C, CXCL8, HSPB1, NACA, RPL36, DMAC1, NINJ1, HSP90AB1, ATP5IF1, SNRPC,
RBM42, SH3BGRL3, HINT1, RPS10, GAPDH, EPS8L2, IGSF1

Decreased expression (97):
RRM2, RPL10A, RPL3, DHRS2, IMPA2, MARCKSL1, RPL22L1, MCM3, GINS2, TUBB, EEF1D, IDH2, MCM7, EIF4EBP1, CXCL14, RAB34, UBE2C, MYBL2, CDK2AP2, FEN1, RTN4R, PDXK, SCD, DGCR6L, BIRC5,
SDF2L1, NCAPH2, CENPM, GAS6, CPNE2, E2F1, DHCR7, PHGDH, ATP6AP1, PLOD1, FASN, HSPA8, SLC7A5, CDT1, HSPA1A, MFAP2, CANT1, TK1, RABL6, TMEM97, RALY, TMED1, SLC1A5, PLCB3, CPNE1,
PCLAF, HNRNPAB, CBX2, PFKP, PCK2, TMEM37, MXD3, HSPA5, MEPCE, MRPS34, LRSAM1, HYAL2, SPG7, SPATA33, SRSF2, PMM1, FAM20C, MCM5, PTBP1, NT5DC2, HACD3, MAD2L2, TPI1, KDELR3, ENKD1,
CHLSN, SERPINH1, C14orf132, BIN3, SUV39H1, ASF1B, PACSIN3, SLC7A11, TEDC2, OSGEP, TCOF1, POLA2, MVD, COMMD4, TUBB2B, CLDND2, WNT11, SCARA3, LRRN2, LRRC75A, RPL32, SGTA
